Organism: Mus musculus
Source: Enrichr library SysMyo Muscle Gene Sets
Set type: genes differentially expressed in disease samples or models against controls
Resource: http://sys-myo.rhcloud.com/

Down-regulated or lower (300):
Abracl, Ackr3, Acot7, Acsl5, Actb, Actl6a, Actn1, Actn4, Adarb1, ADSS, Ahcyl1, Ak2, Alcam, Anln, Anxa2, Apaf1, Aprt, Arf4, Arglu1, Arl4c, Arl6ip1, Arpc1b, Arpc5, Asap1, Aspm,
AU020206, Aurka, Basp1, Bax, Birc5, Brca1, Bub1, Calm2, Capg, Ccna2, Ccnb1, Ccnb2, Ccnd1, Ccnd2, Ccnf, Cd200, Cd44, Cdc20, Cdc6, Cdca4, Cdca7, Cdca7l, Cdca8, Cdk1, Cdk4,
Cdt1, Cenpa, Cers2, Chst2, Cip2a, Ckap2, Cks1b, Cldn4, Clic1, Cmtm3, Cnn2, Col18a1, Col3a1, Col4a1, Col5a2, Coro1c, Cox6b2, Cpt1a, Csf1, Csrp1, Csrp2, Cstf2, Ctbp2, Cttn, Cxcl12,
Cxcr4, Ddit4, Dlx1, Dlx2, Dnajc9, Dnmt1, Dusp9, Ect2, Efnb2, Elovl5, Emp1, Emp3, Epb41l2, Epha2, Errfi1, Esd, Evi2a, Ext1, Ezh2, F2r, Fam216a, Fam91a1, Fen1, Fignl1, Fkbp10,
Flnb, Fmr1, Fosl1, Foxc2, Fstl1, Gar1, Gclm, Gdpd5, Gja1, Gm7809, Gm7846, Gmnn, Gnai3, Gpd2, Gzmd, H2ax, H3f3b, Has2, Haus3, Haus6, Hells, Hmga2, Hnrnpd, Hnrnpl, Hnrnpm,
Id1, Id2, Iqgap1, Itgb4, Kctd12, Kdelr2, Kif11, Kif20a, Kif22, Kif23, Kif2a, Kif2c, Kif4, Klf10, Kpnb1, Lamb1, Lasp1, Litaf, Lmnb1, Lsm3, Lxn, Ly6e, Mad2l1, Man2a1, Marcks,
Mcm2, Mcm3, Mcm4, Mcm5, Mcpt8, Mdfic, Mest, Met, Mki67, Myh9, Myl9, Myo1b, Myod1, Naa38, Nasp, Ncaph, Nde1, Nek2, Ngf, Myc, Nop58, Npc2, Nrp1, Nucleolin, Nusap1,
Id3, Orc6, Pabpc1, Pcbp2, Pdia4, Pdpn, Pimreg, Pla2g4a, Plagl1, Plin2, Plk4, Pola1, Ppib, Prc1, Prdx4, Prim2, Ptbp3, Ptger4, Ptgr1, Ptgs1, Rab34, Racgap1, Rad50, Rasa1, Rasa3,
Rbm14, Rcc1, Rcl1, Reln, Rfc3, Rfc4, Rfc5, Rgs4, Rgs5, Rhoj, Rn18s, Rnf149, Robo1, Rpa1, Rpl13a, Rrbp1, Rrm1, Rrm2, S100a10, S100a6, Sct, Sdc4, Sec61a1, Sec61b, Selenof,
Selenoh, Selp, Serp1, Serpine1, Serpine2, Serpinf1, Sfpq, Sfxn1, Sgpl1, Spp1, Sh3bgrl, Slbp, Slc66a3, Smad7, Smarcc1, Smc2, Smc4, Smo, Snai2, Snhg1, Socs2, Sod1, Sox4, Sp1, Spdl1,
Srm, Srsf2, Srsf7, Srsf9, Srxn1, Ssrp1, St3gal1, Tacc3, Tagln2, Tcf19, Tdp2, Tes, Tgif1, Thbs1, Thyn1, Timp1, Tipin, Tk1, Tmod3, Tmpo, Tmsb4x, Tnc, Top2a, Topbp1, Tpm1,
Trim28, Trim59, Trip13, Trp53, Tspan4, Ttk, Tubb5, Txnrd1, Tyms, U2surp, Ube2t, Ubqln2, Ugcg, Ugdh, Uhrf1, Usp1, Vcam1, Vegfa, Wee1, Wipf1, Xist, Xpot, Rad51, Ywhab, Ywhaq

Set: MGS278 Murine prim myotube 36h diff v 0h diff GSE10424
Study: GSE10424
